# GRIN3A knockdown 96h A549

Organism: Homo sapiens
Source: Enrichr library L1000 Kinase and GPCR Perturbations
Set type: genes differentially expressed after knockdown, knockout, mutation or overexpression of the named gene
Resource: https://clue.io/

Up-regulated or higher (300):
ACTL7A, ACTL7B, ADAM18, ADAM5, ADAMTSL4, ADD2, ADGB, ADRA2B, AFG2B, AKAP17A, AKAP4, AKIRIN2-AS1, ALOXE3, AMIGO2, ANKRD34C, ANKRD7, ANO1, ARHGEF15, ARMH3, BACE2, BAIAP2, BICRA, BRSK2, BTG4, C14ORF56,
CASP4, CBL, CCAR2, CCT6A, CCT8L2, CDK13, CDY1, CELA3B, CEP290, CFAP68, CHAT, CHD2, CHRNA4, CHRNB3, CLCN2, CLCN6, CLDN15, CNNM1, CNR2, CPSF1, CRHR2, CTAGE1, CTAGE9, CTNNA1, CTRC,
CYLC1, CYLC2, CYP7A1, DALRD3, DCTN4, DET1, DGLUCY, DHX29, DIAPH2-AS1, DLG4, DLK2, DOP1A, DOT1L, DRD3, DRD5, DYM, ECE1, ECPAS, EPHA5, ERAP2, ERN2, ESRRB, ETV1, ETV3, FAH,
FAM13C, FAM174B, FAM182B, FAM76A, FBXW10B, FBXW11, FDPS, FEM1B, FGF21, FN3K, FOXD3, FOXE3, FURIN, GABRA6, GFPT1, GHR, GJA9, GLRX, GLT8D1, GLYR1, GPD2, GPR135, GPR4, GPR50, GPR68,
GPR88, GSG1, GUCY2D, H3-4, H3C7, H4C4, H4C6, HCRTR1, HECW1, HERC3, HLA-E, HNRNPK, HOXA2, HRH3, HS3ST3B1, HSD17B3, HTR7P1, HUWE1, ICA1, ID2B, IFNA10, INSL6, ITIH2, JPH3, KANK1,
KCNH6, KCNK13, KDM4D, KIAA1654, KIF25, KIF5C, KLKB1, KRT35, KRT84, KRTAP4-7, LATS1, LDHAL6B, LENEP, LHFPL6, LILRA1, LINC01711, LLPH, LNPEP, LOC100506571, LOC145678, LOC441601, LRCH3, LRRC36, LRRC8E, LRRN2,
LY6G6E, MAP2K5, MAP3K2, MAP4K5, MAPK11, MATR3, MBTD1, MCFD2, MCTP1, MGA, MLLT10, MLYCD, MOSPD2, MSANTD2, MSH4, MTNR1A, MTOR, MTUS2, MYCT1, N4BP2L2-IT2, NACA2, NBR1, NCS1, NKAIN1, NMT1,
NPAP1, NUBPL, NUDT7, NUP214, OFD1, OMP, OR10H2, OR2B6, OR2F1, OR5I1, OR7C1, OSBPL10, PAN2, PAX3, PBRM1, PCDH7, PCDHA2, PDE6C, PDGFA, PGAP4, PGK2, PHF10, PHF2, PICK1, PIP4K2B,
PIWIL2, PML, POM121L9P, PPP1R2C, PREX2, PRKAR2A, PRND, PRPS1L1, PTH, PTPRJ, QSER1, RAB3GAP1, RAB40A, RADX, RALGAPA1, RAP1GDS1, RAP2A, RASAL2, RBBP6, RBM12B-AS1, RBMS3, RBMX, RBMXL2, REEP1, RFPL3S,
RGS16, RNF17, RNF185, ROS1, RPA4, RPL7, RPS2P45, RRN3P1, S1PR2, SETMAR, SHCBP1L, SLC16A8, SLC22A7, SLC24A1, SLC25A31, SLC49A3, SLC5A7, SLC8B1, SLCO5A1, SMAD5-AS1, SMIM2, SMPD3, SORBS3, SOX1, SOX14,
SOX30, SPG11, SPICE1, SRCAP, STAT5B, STIP1, STX2, SUPT20H, TBCA, TBX6, TCF4, TCL6, TEX28, TINAGL1, TK2, TMCO6, TMEM121, TMEM74B, TMPRSS5, TNFRSF25, TNP2, TP53TG5, TRA2B, TREX2, TRIT1,
TRPC3, TRPC6, TUSC3, UBE3A, UCP1, ULK4, UNC45A, URB1, YIPF6, YTHDC1, ZBBX, ZBTB1, ZC3H7B, ZFYVE9, ZNF132, ZNF175, ZNF197, ZNF254, ZNF292, ZNF337, ZNF471, ZNF528, ZNF639, ZNRF4, ZSCAN9

Down-regulated or lower (300):
DGKD, LLGL2, NOX5, PHF20, PFN1, APC, F2RL2, CDHR2, ALDH6A1, TBX4, PRDM5, TNFRSF8, FAM149B1, MKRN3, HTR1D, SOCS7, TEFM, CYTH3, KCNAB2, SH3BP2, GLUD2, RABL3, TRAF3IP3, GLP2R, YBX3,
CPS1-IT1, TYMS, AIMP2, MYOT, H2BC15, UMPS, FUT3, THRA, TRAC, APBA2, ITGB8, GDF2, TOP3A, PLK4, WDR4, CEP131, SLC6A13, PRR13, ATXN7L1, RECQL5, FSTL4, MBIP, DSPP, NCLN, ERC2-IT1,
TGOLN2, VPS53, PDLIM4, GALK1, NEUROG3, ZNF24, RPS28, RRH, NCKIPSD, POLDIP2, PCSK5, TNFRSF1A, HUS1, FAM162A, MYOD1, MTMR10, CAPN5, AQP2, CYP19A1, ZIC4, TADA3, ATMIN, TLX2, C1QBP, CSTPP1,
INO80B, NTSR2, TREH, PTPRS, CPT2, RAD54L, CAPN15, HSPA1L, KCNF1, NR5A2, PIM2, SSTR5, SLCO1C1, KRI1, HMGB1, CDK9, SLC35C1, NHP2, NPY2R, DVL3, LAX1, PAGR1, SLC2A11, SCIN, UQCR10,
LOC157627, MBOAT7, RHO, DOCK2, PSMB6, TSR3, DPH5, CIAO1, SENP2, ARHGAP24, GPR132, CD2, ULBP1, TEX2, SORT1, SMAD6, LCK, BTN1A1, IGKV1D-8, PUF60, ZNF142, LUC7L2, USP36, COA4, PRPSAP2,
PSMB5, DOLK, SPATA20, SEMA4G, KATNB1, GPR171, SMYD5, RPS6, LGALS1, SLC50A1, CFAP70, C1orf50, FOXB1, CAPN10, ZAP70, NPHS1, TNFRSF17, PRKRA, SLC22A11, S100G, RABGGTB, IFNAR2, ZC3H13, TRD, FMO5,
PHAF1, KAZALD1, AGO1, MLEC, HEMK2, POU3F4, ARID3A, LHX5, MPIG6B, TACO1, NFAT5, CAPN6, CEP15, BMAL1, NECTIN1, UNC5C, CBARP, WDR46, PHB2, MIA2, CDCA8, GUK1, SH2D1A, KRT8, SPRYD7,
SLCO2A1, DERA, CTBS, NMNAT2, FAM174C, COX7A2L, TNNT2, ZBTB14, TGDS, RFC5, SEC22B, IFIT5, SHMT1, PPRC1, CYP1A2, CDH7, RARB, SKAP1, HTATSF1, OTULINL, AQP6, HBZ, TMEM184B, SERPINI1, UGT2B15,
CARMIL1, KLF12, SUZ12, TRPV1, GAPDHS, R3HDM4, C1orf105, RAPSN, STK4, LOC100508797, WWP2, SLC13A1, HOXA3, PDX1, PTPN6, SLC2A5, AGT, RORB, ITGAL, RPL22, ABHD8, CD2BP2, DPF1, RBM17, STAG3L4,
SOX12, TMEM209, UTP14C, ZFP64, THNSL1, ACAA2, RPL36A, NPTX1, PLA1A, ZNF484, EXOSC2, PECR, IQCC, MPPE1, HSD17B11, SLC5A3, PPP1R2, TONSL, ZSCAN2, FBXL8, NPY6RP, R3HDM1, DBI, CRLF3, STUB1,
SETD1A, GDF15, CDK5R1, SDC3, TMEM238L, C6orf47, FANCC, DUS4L, SHPK, HSD17B8, PLA2G2F, ABLIM1, SLC25A23, ADGRE3, TTC9, GLE1, SMCHD1, ABO, STAT3, ETV7, LTC4S, HSD3B1, RPL11, ZNF3, NPEPL1,
PLSCR3, ZNF467, FAM53C, DENND1C, SIGLEC8, MRPS14, LPAR2, FAM222B, EXD3, MCOLN3, MMP25, RGN, RMI1, ARHGEF18, NIN, CASR, RAD51B, FOSL2, KCNK7, PSPN, LSM5, UGT8, GPR107, DUSP13B, KIR3DL3
